Gene list: Necroptosis Dopaminergic Opa1 Mptp GSE109228 1
Species: Homo sapiens
Database: Enrichr library RNAseq Automatic GEO Signatures Human
Study: GSE109228
Set type: genes differentially expressed between conditions of a GEO RNA-seq study

Up-regulated or higher (250):
IFITM2, HOXC9, TAFA5, AC004057.1, HOXB8, RARB, HOXB5, NT5DC2, ISLR, TSC22D1, HOXC5, ENDOD1, HOXB6, ITGA4, NKX2-5, CNIH3, ANGPTL4, DRD1, TGFA, NKD1, GBP2, THSD4, SKAP2, FOXL2, GJB2,
WNT4, PGK1, TRAC, HECW1, HIVEP3, HOXA6, ID2, C11orf96, CBS, ENTPD1, PELI2, HOXC4, KIF26B, HP, HAS3, ZNF558, SPOCD1, MICALL1, RP11-1070B7.3, PTCHD1, CSGALNACT1, B4GALNT3, RP11-1070B7.2, FOXL2NB, SLC12A8,
HOXC6, TOM1L2, GUSBP3, TBX1, HOXB7, SLC6A11, PCDHGB7, GSTM1, ATP13A2, RP11-195E2.2, HOXA10, FGFRL1, DNAH11, CAMK1G, LOC102723475, EPHA6, NUS1P1, GRK3, CCDC3, CADPS, ACTN2, RGS8, SCN3B, BRINP1, PRDM8,
LCP1, C6orf15, IL1B, MTND5P11, C4B_2, DPP6, NOMO3, GDF3, SELE, PKM, SH3BP5, MYRF, PTGES, MAP3K4, HOXB9, AC004231.7, VIP, AC009336.19, TLL2, BX004987.1, SLC25A30, PCDHA5, MMP9, AC011043.1, SFRP1,
GMPR, SLC9A7, ADGRF5, NPL, EZR, NPIPA8, PTCHD4, EMILIN2, RPL7AP28, HOXA5, SPTBN5, LRATD1, CD69, FRY, NDUFV2P1, HOXA4, TMEM59L, RGS16, PPM1D, TOB1, VSTM2L, RNF17, ACTA1, CDH3, CSDC2,
EMCN, FIBCD1, ARHGEF4, PRDM13, PWP2, HPCAL1, RP11-1319K7.1, CMKLR1, IL18, SPMAP2L, UST, LRRC37A, PLCXD3, PLXNA4, PTPRN, SORCS2, HOXC8, HS3ST1, LAMA2, PAX1, CERKL, FAM162A, HOXD8, HOXA9, PMEPA1,
RPRM, WDR86, PRUNE2, INPP5D, EDA, CLGN, FBXL21P, TMEM171, GREP1, TNFRSF19, RNF144A, DNAH9, THOC3, MYO5B, HLA-B, TMOD1, SERPINI1, FGF7, HMX1, MYH11, GSTT1, SHOX, LSAMP, SHISA6, ZNF462,
TSHZ2, KCNE4, RP11-1070B7.1, CILP, RSU1, AGBL1, HOXD3, VGLL2, EBF4, TANC2, AC244489.1, HOXB3, BARX1, RP11-834C11.7, WNT5A, MXRA5, CACNA1G, PAX6, BP-21264C1.1, GABRE, HOXA7, EPHA3, SLC39A8, NPPB, CER1,
ID3, HOXD4, ARL4C, GJB6, MAP7, PIK3AP1, ALKBH8, ADGRA3, ADAMTS2, GPR18, GZMA, CNTN6, DEPTOR, CCDC33, NALF2, ZDBF2, HOXB4, HCG4P5, SOCS2, EGFLAM, PSPHP1, SELL, COL22A1, FST, MIF,
EPDR1, TNFSF4, ATXN1, KCNK9, RPS9, OAF, TNFRSF21, STARD4, SLC2A1, LDLR, RGS4, PSD3, ADAMTS20, GFPT2, CDH23, MFAP3L, GPC3, SH3BGRL2, AC004980.7, HEY2, TGFB1I1, CRYBA4, RPL9, BTBD3, KIF26A

Down-regulated or lower (250):
CXCL1 LMO3 NPIPB3 GPR156 CH17-260O16.1 NPR2 ZFP3 ACCS IQGAP2 MICAL3 NUDT19 FBXO32 THNSL2 ZNF671 ZNF135 FGF14 MAP3K8 HID1 GCFC2 GOLGA8B AP3S2 ADHFE1 TTC39C POFUT3 AC012314.2
ZNF132 PLIN2 SERPINE2 SQSTM1 RASA4CP NR2C1 TNFAIP2 TCEAL7 ADCY6 CIART ADARB2 MYD88 ZNF677 NDST3 ZNF630 CSTB ZNF551 ARMCX1 SPATA18 TENT5A RP11-756P10.3 AC083899.3 MYO5BP2 CHML PHF11
C1orf216 TBC1D13 DNAJC15 VPS53 PDE3A LIMD1 PARP14 PRSS12 NPIPB5 RCCD1 TNFSF12 RP11-544O24.2 C3orf18 NRG1 AIFM2 CH507-9B2.5 CH507-9B2.9 LPIN3 EFEMP1 SGSH RP11-958N24.2 IL6R CNTNAP1 MTRNR2L6 F8A3
MEIS3P1 CFLAR RPS2P5 CROCCP2 CPQ SEMA5A STK10 AC012314.1 KAZN MKX RNLS EPHA7 DMD PLBD1 CFAP20DC ZNF229 FAM13B PCDHGA7 NFKBIZ PRX ZNF84 S100A6 ASTE1 VAMP5 C8orf58
TMEM42 PFN2 VRK2 RP13-104F24.3 CHST9 GSTK1 NDUFA10 ZNF311 PKD1P5 IRAK1 ADPRH CALN1 AC012314.6 DCDC2 TMEM168 FRMD4A AC012314.3 DUSP22 LGALS8 ZNF154 PCDHA11 APELA ARAP2 LGALSL NEDD4L
CFAP251 ZSCAN18 MAP10 STOM ACSF3 MTHFR RAVER2 LYN LETMD1 PPP4R1L JADE2 PCDH20 IGF2BP3 DUSP26 TUBA1C AMIGO1 AC016739.2 OCLN QNG1 BMS1P1 KLF6 PTPMT1 SERP2 DDB2 ID4
SYBU TCF7L1 RBM43 IL17RC PCDHB19P CHCHD2 RP11-927P21.5 ANK3 AGAP12P AC104131.1 ORC4 MTRNR2L10 TRAF3IP2 EPS8L2 EFNA1 NLRX1 RND3 MAOA NCKAP5 ZNF354C CBR1 NNAT APPL2 EPSTI1 ZNF521
NAPRT PCDHGA3 PCSK6 THSD1 AC012314.5 GYG1 GRAMD2B SUMF1 LGI1 IFIH1 CTSZ AGAP10P INPP5F AC255093.2 HSPA1A TBC1D3L GPX7 COL26A1 VWDE CAND2 DNMT3A ME3 MLH3 TSPYL3 CCDC144NL
TACC2 EPHA4 ARAP3 ZNF880 SLC13A3 XKR8 POLR2J3 B3GALNT1 FAM228B PTX3 HFE DNAJC6 FSTL5 AP000769.1 GLMP ZNF785 BCL7A FUCA2 ECHDC3 POMZP3 CEBPZOS MSL3B AC012314.4 ZNF572 HACD4
SULT1C4 BCL9 IAH1 TFPI TYSND1 NIPAL2 SERPINB1 DEMA1 RP11-43F13.1 PHF10 CCND2 RP13-104F24.1 KIAA1614 DOCK4 LRRC37A16P PTGR1 PLCD4 ECM2 RPL9P8 MID1 CELF2 SLC39A4 DPYSL2 CNKSR3 XRRA1
